# CPC014 SKB 24H-BRD-U43867373-10.0

Organism: Homo sapiens
Source: Enrichr library LINCS L1000 Chem Pert
Set type: genes differentially expressed after treatment with a drug or compound
Resource: https://clue.io/

Up-regulated or higher (28):
- ATP6V1E1 (ATPase H+ transporting V1 subunit E1)
- NCR3 (natural cytotoxicity triggering receptor 3)
- ZNF148 (zinc finger protein 148)
- EMILIN1 (elastin microfibril interfacer 1)
- IL17RC (interleukin 17 receptor C)
- TAOK2 (TAO kinase 2)
- NBR1 (NBR1 autophagy cargo receptor)
- PRNP (prion protein (Kanno blood group))
- NRG1 (neuregulin 1)
- PGM1 (phosphoglucomutase 1)
- DDX4 (DEAD-box helicase 4)
- CENPN (centromere protein N)
- DYNC1LI2 (dynein cytoplasmic 1 light intermediate chain 2)
- MTMR7 (myotubularin related protein 7)
- DIPK2B (divergent protein kinase domain 2B)
- NOX4 (NADPH oxidase 4)
- ITGA2B (integrin subunit alpha 2b)
- ULK2 (unc-51 like autophagy activating kinase 2)
- DEFB1 (defensin beta 1)
- CCNF (cyclin F)
- MEIS3P1 (Meis homeobox 3 pseudogene 1)
- AKAP13 (A-kinase anchoring protein 13)
- FBXW10B (F-box and WD repeat domain containing 10B)
- ANGPT2 (angiopoietin 2)
- KCNF1 (potassium voltage-gated channel modifier subfamily F member 1)
- IGKC (immunoglobulin kappa constant)
- CYP1A2 (cytochrome P450 family 1 subfamily A member 2)
- DPF2 (double PHD fingers 2)

Down-regulated or lower (63):
ACAA2, ACADL, ADAM17, AGL, AK2, AKT1, ALMS1, ANKRA2, APOC4, ARHGEF2, ARHGEF3, ASRGL1, ASS1, BCR, BDH2, CA4, CACNB1, CALM1, CARTPT, CCDC15, CCDC81, CCNB1, CD55, CDC14B, CDC40,
CDC42, CDC45, CENPC, CHST3, COLGALT2, COPE, COPZ1, CREB1, CTNND1, DGCR6L, DPT, ECPAS, EIF4B, EML3, EPHA3, FASTKD5, GAPDH, GYS1, HADHA, HAGH, HDAC6, HMGCR, IDH2, ITGA8, ITGB4,
LHX1, LMF2, MTCL1, MTMR2, NPRL3, NQO1, RBPJ, RNF19B, RNMT, RPAIN, SASH3, SLC5A6, SMARCA4
